icSARS-Cov_Day1_None_GSE50000
Homo sapiens, Harmonizome dataset GEO Signatures of Differentially Expressed Genes for Viral Infections

Study: GSE50000
Link: http://www.ncbi.nlm.nih.gov/geo/query/acc.cgi?acc=GSE50000
Set type: virus perturbation
Association: gene-virus associations by differential expression of gene following viral infection
Measurement: gene expression by microarray

Increased expression (300):
FGF14, CYB5B, VPS35L, PPM1N, CTTNBP2NL, RP2, ABLIM3, TWSG1, HPSE, LRRC7, FOXP4, NR1H4, ABCC5, NCALD, CTNNB1, LAMC3, CHST9, MBTPS1, FRAT1, SKI, PDZD2, ATOH7, PATJ, MYOF, NR1D1,
MAPK6, LRBA, FXYD5, OPRK1, HPCAL1, FAM124B, CAPZA1, ASAP1, MACF1, TULP3, PPP2R5E, TET3, VLDLR, PFKP, RAB2A, IL22, RAB37, FAM174A, EIF2A, FSIP2, HIPK1, GAL3ST4, ACBD6, PKD1L3, DUSP2,
SRSF2, FRMD4A, ZNF717, APBB2, SCGB1A1, ABTB2, PTPN4, CCDC73, ASCC3, WIPI1, FGFR2, COL5A3, PPIA, SMAD4, GLIS3, ATF7, GCNT1, KLKB1, CEACAM19, SDCBP, EIF4G3, CYP4F2, TRPA1, MMP15, AHCYL1,
FER, CBLN4, RHOJ, DGKD, SLC1A2, CALML5, RB1, LHX5, PSTPIP1, ADGRB3, NME8, PITPNA, CFAP74, KRT222, PAN2, TBATA, PTBP1, TEKTIP1, C16orf54, APBA1, PTH2R, ARHGAP21, ARID1B, PRUNE2, COL13A1,
EP400, THRAP3, MTHFD1, DENND3, PPFIBP1, CD109, MTUS1, ZSCAN5B, PTCH1, UAP1L1, TNFRSF13B, SUCLG1, FOXG1, ADAP1, TSHR, CABCOCO1, TIGD4, MICAL1, OLIG2, VWA3A, TEX46, RPGR, C5orf52, SEC16B, ASPH,
METRNL, TMED7, OTC, ZNF691, OR8A1, TP63, IL9R, PRICKLE3, DNAJC5, DENND1B, ZNRF1, BBS12, NOL4, DENND1C, FCRL6, SERPINB6, UVRAG, ITPR1, ADIPOR2, IFT140, TOMM40L, RHOA, MYO9B, CFAP206, ABCG8,
NETO2, SBF2, QRICH1, STX16, MAST2, MINAR2, PAK5, POU6F1, PSPC1, PLAAT3, COPB1, HP1BP3, MAGED1, PPP6R1, ARNT2, GLE1, PLEC, PTK2, FEZ2, SETD3, RASAL2, VPS36, R3HDM2, HBZ, LAPTM5,
ATG3, TM4SF1, ZNF22, NFAM1, PADI6, IL23R, TLK1, LRFN2, IL1RAPL1, STK26, ZZEF1, PDCD6IP, CAMK2D, MTA3, MTDH, RPS6KA1, FARP1, FGA, COPB2, SMOX, WDR48, OR56A3, XPO6, LASP1, TBCEL,
TFCP2L1, PLCG1, HNRNPK, MED12L, CDH2, PPP4R1, SFXN2, CR1L, SH3KBP1, ZFYVE28, TPH1, TMEM67, GRIK1, LACC1, S100A4, LOC728637, SAMD3, STXBP5L, TBC1D10A, MTCH2, ZP3, RAB3GAP1, SERPINB8, CYP51A1, NECAB2,
LRRD1, ASXL1, KCND1, RGS20, RBP2, SYK, SPPL3, HIP1R, SLC13A1, PSMD13, SLC9A7, DHRS9, SLC30A9, ELMO2, SARM1, ETV6, AHNAK, SGMS1, DNAJC13, PDE1C, PARP8, ST6GAL2, PPHLN1, GRAMD4, EML3,
TMEM71, PTPRK, CAMK1D, ARPC4, FNDC3A, HDAC9, RALGAPA1, SLC34A2, CEBPA, TMEM140, HMGCS1, PRKAR2A, FUT9, TRIM44, FGD4, KCNC3, ATAT1, ESRRG, NDUFS6, JAK1, ZNF395, OPRD1, RBM28, ZNF346, SOX5,
MMP14, ARHGEF12, GRM2, SRPRA, PLA2G3, CACNA1G, MIA2, CACNA1D, TAFA2, HCN3, ISX, SERPINH1, LYSMD1, IGSF3, HEY1, LRP1B, PREX1, RUFY2, FTH1, MCOLN2, SLC17A4, PTPN1, SDCCAG8, DPYSL3, TTLL8

Decreased expression (300):
ACRV1, POLQ, CENPW, USP45, AK5, GPA33, CDX1, PDXDC1, CHRNG, DUSP28, MYEF2, APEX2, LOC81691, FTSJ1, NUP205, ALDH2, COG4, ASPM, SHROOM2, SPTLC2, SNTB2, ALG11, G2E3, KIF7, TMEM237,
MACO1, TM7SF3, SAP30BP, ZNF12, RTTN, C7orf25, ZNF322, SERTM1, VPS13A, HS3ST5, CISD2, ARHGEF39, SNTG1, MKRN2, TMED3, MED18, ALMS1, POLR2B, SEMA3D, SYNJ1, DPYS, SMCR8, C1orf159, OTX2, ETF1,
KAT8, BRD7, FBXO21, STPG4, YTHDF2, GET4, INO80C, PLBD2, DENND11, CPAP, OR4K2, AGBL1, SFMBT1, ZBTB25, HEXB, TUBGCP6, VMA12, CEP57L1, FARP2, ZNF317, SLF1, PELI3, DNAJB14, APIP, GPR137C,
POC1A, CYP39A1, OR2D2, UBE2T, FCF1, OR52E8, TULP4, SLC66A2, INTS10, CDC7, POP4, RIOK2, TOLLIP, SPINT4, HBE1, HSD17B1, TM9SF1, HSBP1, KLHL13, CLN5, TMEM231, C19orf53, CCDC93, DGKB, SMC5,
RNF170, TRIOBP, ST6GALNAC6, RNF8, AMDHD1, NUP98, AGA, RPA2, FAAP20, ANKS1B, ZFP36L1, SPOCK1, AMMECR1, SCLT1, SRPK2, KCNG4, ING3, OCM, UFSP2, TFPT, CLDN16, SMAD1, TEPSIN, ACAA2, PCGF5,
ATAD2, PAQR4, RAB13, H2AC15, APH1B, KLHL15, NXPH2, ERI2, TAF5, LIN9, SNRPB2, TMEM138, POLE2, TRIM62, SAP130, TEX10, MOSMO, C11orf52, ATL2, HRH4, KRABD3, TMEM129, DSG1, C8orf33, ITGB3BP,
EFCAB11, INPP5E, BRCC3, RNF121, MTF1, CSMD3, NAT8, TXNL4A, MRPL49, GPR160, SMARCD2, CCNF, TUBD1, MFSD11, GNRH1, SLC35B4, VDAC1, MEPCE, NSMCE3, FKBP6, MRPS25, DEPDC1, CYP2J2, FBXL15, RPE,
YTHDC2, ATP9B, FKBPL, MUSK, NFATC2IP, HCFC2, COPS7A, ABHD6, ZDHHC21, BRPF3, HARS1, EAF1, C10orf62, KEL, CEACAM18, CDC5L, ADCY1, POFUT4, RNGTT, NDUFB9, OR10Q1, CENPQ, GIN1, FHIP1B, GLRX5,
BGN, H2BC26, NOX4, COQ5, C11orf87, GEN1, RAB11FIP2, UTP23, RNF222, SLC30A2, CRELD1, GPR139, SPAG4, FGF11, DUS4L, TBX19, OSTM1, FAM120B, POLR3E, ZNF622, FANCM, EGLN2, CIDEB, MMGT1, ERC2,
CSPP1, DNAJC12, PANX1, VWC2L, ATM, POMT2, DUSP19, NICN1, NCMAP, MEGF9, EVI5, ZDHHC2, ALS2, VPS37C, KIF18A, ARL14EP, METAP1, SNX27, ARSA, CDCA4, MOAP1, FCN1, SMC2, ABHD4, BDH2,
NRN1L, RDH14, UTP6, CD59, KIF20B, MRPL22, PHF14, NUF2, NCAPH, RILPL2, OR52B2, UBE2V2, GTF2E1, DPM3, GPR107, PTX4, THEM4, GOLGA5, STX17, BORA, C10orf120, PRPF38A, TMED1, LONRF2, CGRRF1,
DIAPH3, FCSK, CD2AP, RNF114, OR10G3, RBM3, ACTR6, SLC44A1, FAT3, MTHFD1L, RAB40B, MRPL38, PDXK, FAM162A, TMEM68, UBE2N, CYS1, LSM10, ORC2, ELAVL3, TOMM20, RAD51C, PER3, APLF, CYBRD1
